Organism: Homo sapiens
Source: Enrichr library LINCS L1000 Chem Pert
Set type: genes differentially expressed after treatment with a drug or compound
Resource: https://clue.io/

Up-regulated or higher (126):
- RNASEH2A (ribonuclease H2 subunit A)
- C11ORF48
- HOMER2 (homer scaffold protein 2)
- CCR9 (C-C motif chemokine receptor 9)
- CDHR1 (cadherin related family member 1)
- BOP1 (BOP1 ribosomal biogenesis factor)
- LYRM1 (LYR motif containing 1)
- UBE2C (ubiquitin conjugating enzyme E2 C)
- DHRS9 (dehydrogenase/reductase 9)
- FN1 (fibronectin 1)
- PKLR (pyruvate kinase L/R)
- AASS (aminoadipate-semialdehyde synthase)
- NALF2 (NALCN channel auxiliary factor 2)
- EDA2R (ectodysplasin A2 receptor)
- ANKRD12 (ankyrin repeat domain 12)
- CEP135 (centrosomal protein 135)
- AMT (aminomethyltransferase)
- APOE (apolipoprotein E)
- AHNAK (AHNAK nucleoprotein)
- C6orf62 (chromosome 6 open reading frame 62)
- SRPK3 (SRSF protein kinase 3)
- BSPRY (B-box and SPRY domain containing)
- ALDOB (aldolase, fructose-bisphosphate B)
- CALM3 (calmodulin 3)
- P4HA2 (prolyl 4-hydroxylase subunit alpha 2)
- APPBP2 (amyloid beta precursor protein binding protein 2)
- HCG4 (HLA complex group 4)
- LST1 (leukocyte specific transcript 1)
- CNTN1 (contactin 1)
- PLXDC1 (plexin domain containing 1)
- SLC22A1 (solute carrier family 22 member 1)
- HOXA11 (homeobox A11)
- HLF (HLF transcription factor, PAR bZIP family member)
- ENDOU (endonuclease, poly(U) specific)
- SIKE1 (suppressor of IKBKE 1)
- ABCA5 (ATP binding cassette subfamily A member 5)
- GULP1 (GULP PTB domain containing engulfment adaptor 1)
- ASXL2 (ASXL transcriptional regulator 2)
- AKR1B1 (aldo-keto reductase family 1 member B)
- FAM149B1 (family with sequence similarity 149 member B1)
- ASB4 (ankyrin repeat and SOCS box containing 4)
- DDX18 (DEAD-box helicase 18)
- PTK2B (protein tyrosine kinase 2 beta)
- DTL (denticleless E3 ubiquitin protein ligase adapter)
- CD86 (CD86 molecule)
- ZNF586 (zinc finger protein 586)
- NREP (neuronal regeneration related protein)
- AMZ2 (archaelysin family metallopeptidase 2)
- MELK (maternal embryonic leucine zipper kinase)
- NR2F6 (nuclear receptor subfamily 2 group F member 6)
- KLHL21 (kelch like family member 21)
- CD81 (CD81 molecule)
- PODXL (podocalyxin like)
- BBS4 (Bardet-Biedl syndrome 4)
- ERGIC3 (ERGIC and golgi 3)
- HEBP1 (heme binding protein 1)
- ARRB2 (arrestin beta 2)
- RBMX (RNA binding motif protein X-linked)
- SZRD1 (SUZ RNA binding domain containing 1)
- REEP5 (receptor accessory protein 5)
- CTBP1 (C-terminal binding protein 1)
- CLN3 (CLN3 lysosomal/endosomal transmembrane protein, battenin)
- ANKRA2 (ankyrin repeat family A member 2)
- BATF (basic leucine zipper ATF-like transcription factor)
- CCL25 (C-C motif chemokine ligand 25)
- BAP1 (BRCA1 associated deubiquitinase 1)
- CAPZA2 (capping actin protein of muscle Z-line subunit alpha 2)
- SPPL2B (signal peptide peptidase like 2B)
- SSTR3 (somatostatin receptor 3)
- BTN2A2 (butyrophilin subfamily 2 member A2)
- BNC2 (basonuclin zinc finger protein 2)
- SLC3A2 (solute carrier family 3 member 2)
- NPBWR2 (neuropeptides B and W receptor 2)
- REG1CP (regenerating family member 1 gamma, pseudogene)
- OR10H2 (olfactory receptor family 10 subfamily H member 2)
- RER1 (retention in endoplasmic reticulum sorting receptor 1)
- PMM2 (phosphomannomutase 2)
- GAS2 (growth arrest specific 2)
- ADRA1A (adrenoceptor alpha 1A)
- HNF4G (hepatocyte nuclear factor 4 gamma)
- TWF2 (twinfilin actin binding protein 2)
- HEMK1 (HemK methyltransferase 1, mitochondrial release factors N(5)-glutamine)
- ERLIN1 (ER lipid raft associated 1)
- B3GALT1 (beta-1,3-galactosyltransferase 1)
- RPL18 (ribosomal protein L18)
- CAPG (capping actin protein, gelsolin like)
- MPIG6B (megakaryocyte and platelet inhibitory receptor G6b)
- MIA2 (MIA SH3 domain ER export factor 2)
- EBAG9 (estrogen receptor binding site associated antigen 9)
- DNAI2 (dynein axonemal intermediate chain 2)
- AP2S1 (adaptor related protein complex 2 subunit sigma 1)
- RFX1 (regulatory factor X1)
- ALDH3A1 (aldehyde dehydrogenase 3 family member A1)
- SYNGR3 (synaptogyrin 3)
- EDEM3 (ER degradation enhancing alpha-mannosidase like protein 3)
- UBQLN2 (ubiquilin 2)
- TCERG1 (transcription elongation regulator 1)
- POLD4 (DNA polymerase delta 4, accessory subunit)
- HSPH1 (heat shock protein family H (Hsp110) member 1)
- DSG2 (desmoglein 2)
- DICER1 (dicer 1, ribonuclease III)
- ADCY2 (adenylate cyclase 2)
- PNLIPRP2 (pancreatic lipase related protein 2 (gene/pseudogene))
- RFPL2 (ret finger protein like 2)
- BBX (BBX high mobility group box domain containing)
- DNASE1L1 (deoxyribonuclease 1 like 1)
- HLTF (helicase like transcription factor)
- C5 (complement C5)
- BRD3OS (BRD3 opposite strand)
- SH3BP5 (SH3 domain binding protein 5)
- CASKIN2 (CASK interacting protein 2)
- RARB (retinoic acid receptor beta)
- PLXNA1 (plexin A1)
- DMAC2 (distal membrane arm assembly component 2)
- CCND3 (cyclin D3)
- VWA7 (von Willebrand factor A domain containing 7)
- ADH5 (alcohol dehydrogenase 5 (class III), chi polypeptide)
- HSP90B1 (heat shock protein 90 beta family member 1)
- ABCA1 (ATP binding cassette subfamily A member 1)
- CD8A (CD8 subunit alpha)
- IGHM (immunoglobulin heavy constant mu)
- FOXC2 (forkhead box C2)
- RGS5 (regulator of G protein signaling 5)
- MNAT1 (MNAT1 component of CDK activating kinase)
- EP300 (EP300 lysine acetyltransferase)
- CDC40 (cell division cycle 40)

Down-regulated or lower (24):
ADK, ALMS1, CDK10, COPB2, CTTN, DAXX, DDX17, DTX2, ECEL1, GABRA4, GFPT1, H2BC8, ITGA8, JMJD6, L1TD1, LBP, MAP1LC3B, MAPKAPK2, MTCL1, NOS3, RABEPK, RANBP9, SATB1, TBC1D31

Gene list: CPC013 HT29 6H-BRD-K09854848-10.0
